Organism: Homo sapiens
Source: Harmonizome dataset Tahoe Therapeutics Tahoe 100M Perturbation Atlas
Set type: drug perturbation
Association: gene-drug perturbation associations by differential expression of gene following drug perturbation
Measurement: gene expression by RNA-seq

Increased expression (100):
- RPL3 (ribosomal protein L3)
- CITED2 (Cbp/p300 interacting transactivator with ED-rich tail 2)
- TXNRD1 (thioredoxin reductase 1)
- BNIP3L (BCL2 interacting protein 3 like)
- ZNF608 (zinc finger protein 608)
- MACROD2 (mono-ADP ribosylhydrolase 2)
- DSCAM (DS cell adhesion molecule)
- EZR (ezrin)
- RBM25 (RNA binding motif protein 25)
- IMMP2L (inner mitochondrial membrane peptidase subunit 2)
- AHCYL2 (adenosylhomocysteinase like 2)
- RRBP1 (ribosome binding protein 1)
- CACNB4 (calcium voltage-gated channel auxiliary subunit beta 4)
- H1-4 (H1.4 linker histone, cluster member)
- GCLM (glutamate-cysteine ligase modifier subunit)
- SBF2 (SET binding factor 2)
- CSF1 (colony stimulating factor 1)
- TXNIP (thioredoxin interacting protein)
- YEATS2 (YEATS domain containing 2)
- DNM1L (dynamin 1L)
- TRIO (trio Rho guanine nucleotide exchange factor)
- GSE1 (Gse1 coiled-coil protein)
- FAM13A (family with sequence similarity 13 member A)
- FAM91A1 (family with sequence similarity 91 member A1)
- SMC3 (structural maintenance of chromosomes 3)
- RNF213 (ring finger protein 213)
- BLTP1 (bridge-like lipid transfer protein family member 1)
- ECPAS (Ecm29 proteasome adaptor and scaffold)
- EIF3A (eukaryotic translation initiation factor 3 subunit A)
- RSF1 (remodeling and spacing factor 1)
- ZMYM2 (zinc finger MYM-type containing 2)
- BNIP3 (BCL2 interacting protein 3)
- SLC2A13 (solute carrier family 2 member 13)
- SFTPA2 (surfactant protein A2)
- ANKRD36 (ankyrin repeat domain 36)
- FRYL (FRY like transcription coactivator)
- ITFG1 (integrin alpha FG-GAP repeat containing 1)
- MPP2 (MAGUK p55 scaffold protein 2)
- LANCL2 (LanC like glutathione S-transferase 2)
- UBAP2L (ubiquitin associated protein 2 like)
- PCBP1 (poly(rC) binding protein 1)
- WASL (WASP like actin nucleation promoting factor)
- KDM4C (lysine demethylase 4C)
- LUC7L3 (LUC7 like 3 pre-mRNA splicing factor)
- SUCO (SUN domain containing ossification factor)
- DENND5A (DENN domain containing 5A)
- YAP1 (Yes1 associated transcriptional regulator)
- FUBP3 (far upstream element binding protein 3)
- VOPP1 (VOPP1 WW domain binding protein)
- HELZ (helicase with zinc finger)
- RAPH1 (Ras association (RalGDS/AF-6) and pleckstrin homology domains 1)
- CHSY1 (chondroitin sulfate synthase 1)
- ARRDC3 (arrestin domain containing 3)
- KIF5C (kinesin family member 5C)
- PICALM (phosphatidylinositol binding clathrin assembly protein)
- CUL4A (cullin 4A)
- CHD1L (chromodomain helicase DNA binding protein 1 like)
- SLMAP (sarcolemma associated protein)
- RAB18 (RAB18, member RAS oncogene family)
- NXN (nucleoredoxin)
- TPD52 (tumor protein D52)
- MT2A (metallothionein 2A)
- ENO1 (enolase 1)
- RPS2 (ribosomal protein S2)
- ATRX (ATRX chromatin remodeler)
- IBTK (inhibitor of Bruton tyrosine kinase)
- BLOC1S6 (biogenesis of lysosomal organelles complex 1 subunit 6)
- RIOK3 (RIO kinase 3)
- HIPK3 (homeodomain interacting protein kinase 3)
- KPNA5 (karyopherin subunit alpha 5)
- CAMK2D (calcium/calmodulin dependent protein kinase II delta)
- CDK19 (cyclin dependent kinase 19)
- USP37 (ubiquitin specific peptidase 37)
- SDK1 (sidekick cell adhesion molecule 1)
- LRRC7 (leucine rich repeat containing 7)
- ALDH3A2 (aldehyde dehydrogenase 3 family member A2)
- ANXA2 (annexin A2)
- FCHSD2 (FCH and double SH3 domains 2)
- PCBP2 (poly(rC) binding protein 2)
- APLP2 (amyloid beta precursor like protein 2)
- SMURF2 (SMAD specific E3 ubiquitin protein ligase 2)
- ATG10 (autophagy related 10)
- NPM1 (nucleophosmin 1)
- NCOA2 (nuclear receptor coactivator 2)
- ARF4 (ARF GTPase 4)
- SPRY1 (sprouty RTK signaling antagonist 1)
- PPP2CB (protein phosphatase 2 catalytic subunit beta)
- MBNL1 (muscleblind like splicing regulator 1)
- KDM5D (lysine demethylase 5D)
- MYH10 (myosin heavy chain 10)
- TBC1D5 (TBC1 domain family member 5)
- MYO5A (myosin VA)
- NONO (non-POU domain containing octamer binding)
- DCAF6 (DDB1 and CUL4 associated factor 6)
- FLNA (filamin A)
- DTNBP1 (dystrobrevin binding protein 1)
- TBC1D20 (TBC1 domain family member 20)
- PLK2 (polo like kinase 2)
- RAPGEF2 (Rap guanine nucleotide exchange factor 2)
- MACO1 (macoilin 1)

Decreased expression (100):
PDE4B, RBMS3, CPED1, GAPDH, PTMA, BMP10, SSBP2, TMSB4X, FOXP1, DLG1, TPT1, ZEB1, NFE2L2, RPL35A, SCD, HSP90B1, B3GALT1, ENOX1, TJP1, NBEA, EGFR, VCL, AHNAK, LDHA, CAMKMT,
MTHFD1L, NFAT5, GARS1, PDE4D, TNFRSF11B, IARS1, ZFAND3, EFNA5, NFIA, CRPPA, DPYD, RPL34, HSPA5, EPS8, PDE7B, RPS24, GNB1, RPL9, CALM2, ASXL1, PKM, ECT2, NCEH1, DENND1A, TCF12,
INTS6, NEBL, ANKRD11, SLC38A2, S100A6, PARD3, CCND1, CUX1, TEAD1, RPL31, CLIC4, BMP2K, RPS13, HNRNPD, INPP4B, KPNB1, EVI5, RPL26, DYRK1A, TSC22D1, UBE3C, RPL13A, PPM1B, BRD10, EIF2S2,
LPP, KDM4B, PABPC1, RHOA, TBCA, S100A4, MSRB3, MEF2A, DNMBP, ZMYND8, CLIP1, CD55, MICAL2, SRRM2, NAB1, NUCKS1, ONECUT2, LOC112694756, TAOK1, RPL5, ALDH1A2, ZCCHC7, TTC17, CRK, CYB5B

Gene set: Bergenin_SNU-1
Bergenin perturbation in SNU-1 cell line (Tahoe Therapeutics)
